Organism: Homo sapiens
Source: Harmonizome dataset CMAP Signatures of Differentially Expressed Genes for Small Molecules
Set type: small molecule perturbation
Association: gene-small molecule associations by differential expression of gene following small molecule perturbation
Measurement: gene expression by microarray

Increased expression (99):
- ABCB9 (ATP binding cassette subfamily B member 9)
- ACVR1B (activin A receptor type 1B)
- ADGRE5 (adhesion G protein-coupled receptor E5)
- ARHGEF12 (Rho guanine nucleotide exchange factor 12)
- ARID3B (AT-rich interaction domain 3B)
- BCL2L2 (BCL2 like 2)
- BMP4 (bone morphogenetic protein 4)
- BMP7 (bone morphogenetic protein 7)
- BTBD2 (BTB domain containing 2)
- BTRC (beta-transducin repeat containing E3 ubiquitin protein ligase)
- CAPZB (capping actin protein of muscle Z-line subunit beta)
- CDT1 (chromatin licensing and DNA replication factor 1)
- CELSR2 (cadherin EGF LAG seven-pass G-type receptor 2)
- CFLAR (CASP8 and FADD like apoptosis regulator)
- CTBP1 (C-terminal binding protein 1)
- DDX11 (DEAD/H-box helicase 11)
- DOK1 (docking protein 1)
- EIF2AK1 (eukaryotic translation initiation factor 2 alpha kinase 1)
- ELMO3 (engulfment and cell motility 3)
- EML3 (EMAP like 3)
- ERMAP (erythroblast membrane associated protein (Scianna blood group))
- ERN2 (endoplasmic reticulum to nucleus signaling 2)
- EWSR1 (EWS RNA binding protein 1)
- FAM174B (family with sequence similarity 174 member B)
- FBXO22 (F-box protein 22)
- FGFR1 (fibroblast growth factor receptor 1)
- FH (fumarate hydratase)
- GPR137 (G protein-coupled receptor 137)
- GRK5 (G protein-coupled receptor kinase 5)
- GTF2H3 (general transcription factor IIH subunit 3)
- H2BC4 (H2B clustered histone 4)
- HERC4 (HECT and RLD domain containing E3 ubiquitin protein ligase 4)
- HOXC11 (homeobox C11)
- IL1R1 (interleukin 1 receptor type 1)
- IL22 (interleukin 22)
- IRAK4 (interleukin 1 receptor associated kinase 4)
- IRS2 (insulin receptor substrate 2)
- ITGB3 (integrin subunit beta 3)
- JUND (JunD proto-oncogene, AP-1 transcription factor subunit)
- KIAA0485
- LIMK2 (LIM domain kinase 2)
- LSM14A (LSM14A mRNA processing body assembly factor)
- LSM4 (LSM4 homolog, U6 small nuclear RNA and mRNA degradation associated)
- LZTR1 (leucine zipper like post translational regulator 1)
- MED8 (mediator complex subunit 8)
- MINDY3 (MINDY lysine 48 deubiquitinase 3)
- MMP15 (matrix metallopeptidase 15)
- MPPE1 (metallophosphoesterase 1)
- MRPL57 (mitochondrial ribosomal protein L57)
- MSMB (microseminoprotein beta)
- NAA60 (N-alpha-acetyltransferase 60, NatF catalytic subunit)
- NEMP1 (nuclear envelope integral membrane protein 1)
- NFX1 (nuclear transcription factor, X-box binding 1)
- NGLY1 (N-glycanase 1)
- PAPOLA (poly(A) polymerase alpha)
- PAQR3 (progestin and adipoQ receptor family member 3)
- PARN (poly(A)-specific ribonuclease)
- PCBP2 (poly(rC) binding protein 2)
- PDE4DIP (phosphodiesterase 4D interacting protein)
- PGBD5 (piggyBac transposable element derived 5)
- PI4KB (phosphatidylinositol 4-kinase beta)
- POGZ (pogo transposable element derived with ZNF domain)
- PPP1R3D (protein phosphatase 1 regulatory subunit 3D)
- PPP1R7 (protein phosphatase 1 regulatory subunit 7)
- PRPH (peripherin)
- PTPRF (protein tyrosine phosphatase receptor type F)
- PTPRU (protein tyrosine phosphatase receptor type U)
- QKI (QKI, KH domain containing RNA binding)
- QPRT (quinolinate phosphoribosyltransferase)
- RAC3 (Rac family small GTPase 3)
- RAD51 (RAD51 recombinase)
- RCBTB2 (RCC1 and BTB domain containing protein 2)
- RPRD1A (regulation of nuclear pre-mRNA domain containing 1A)
- S100A4 (S100 calcium binding protein A4)
- S100A7 (S100 calcium binding protein A7)
- S100A8 (S100 calcium binding protein A8)
- SLC25A23 (solute carrier family 25 member 23)
- SLC25A37 (solute carrier family 25 member 37)
- SLC27A6 (solute carrier family 27 member 6)
- SLC35E1 (solute carrier family 35 member E1)
- SLC9A2 (solute carrier family 9 member A2)
- SLF2 (SMC5/6 complex localization factor 2)
- SMARCA4 (SWI/SNF related BAF chromatin remodeling complex subunit ATPase 4)
- STK4 (serine/threonine kinase 4)
- SUGP2 (SURP and G-patch domain containing 2)
- SUZ12P1 (SUZ12 pseudogene 1)
- TACC1 (transforming acidic coiled-coil containing protein 1)
- TCF7 (transcription factor 7)
- TEAD3 (TEA domain transcription factor 3)
- TMEM212 (transmembrane protein 212)
- TPM1 (tropomyosin 1)
- TPST2 (tyrosylprotein sulfotransferase 2)
- TUBA3D (tubulin alpha 3d)
- VAMP1 (vesicle associated membrane protein 1)
- WFDC2 (WAP four-disulfide core domain 2)
- WIZ (WIZ zinc finger)
- WLS (Wnt ligand secretion mediator)
- ZFX (zinc finger protein X-linked)
- ZW10 (zw10 kinetochore protein)

Decreased expression (97):
STK16 OSMR CA5BP1 MINDY1 CCZ1B CGREF1 RFX7 ANXA2P3 IRF9 CLCN2 ATG16L1 PTCD2 CNGB3 MYL5 BTF3P12 SPSB1 KPTN KCNN4 IFT81 TWSG1 LMNB1 TARBP1 PPIP5K1 RNF146 TNFSF13
STEAP3 RAB23 ALDOC ORAI3 MED15 HLA-DRB1 UBE2NL TRAF2 ZNF767P H2BC10 INF2 TAF15 CUEDC1 RWDD2A GUCY1B2 SPAG4 XAB2 PRICKLE3 NOTCH1 MRM1 NES UBE2O ZBTB25 EIF2AK2 SGK1
RGS19 ECHDC3 DZANK1 OR7E47P IPPK NFE2L3 GPHN KAT2A COPS7A FAM110B TSPAN5 HPSE ERCC4 LHFPL2 CDKL3 KIF13B KRI1 TUBA3C ASAP1-IT1 PAFAH1B2 FAAP24 KDM5C EEF2KMT IDI2-AS1 ARAF
SCD5 RNF141 NR1H2 TMEM254 KMT5A UNC119 FAM169A LHPP MANBA SIRT2 POLR3D DDIT3 SLC35F5 FANCE GMEB1 STAG3 WDCP MAFG KREMEN2 CWF19L1 CAPG CEP97

Set: diclofenamide-5286
